# colforsin-783

Organism: Homo sapiens
Source: Enrichr library Old CMAP
Set type: genes differentially expressed after treatment with a drug or compound
Resource: http://www.broadinstitute.org/cmap/

Up-regulated or higher (100):
ATG13, IDH3G, SDC2, MRPL33, HMG20B, MT1HL1, ASF1A, TMEM184B, PTPN18, FEM1B, GRK6, COPS8, TRA, ABHD4, ARRB2, UBOX5, DUSP3, LOC100288178, STX7, SLC2A3, CD58, IL10RA, DOLK, GM2A, CD38,
MICAL2, ENG, TYMP, BATF, SH2B2, CRBN, DLGAP5, HABP2, CD55, ALDH6A1, EIF5A, NVL, PLSCR1, NPAT, PHIP, SSH1, CDC42, FBXW11, FTH1, AP1S2, RETREG2, DYNLT1, IQGAP1, ATAD2B, GRIK5,
FTH1P5, VCAN, MCUB, KDM2A, APOOL, SPG21, MBP, ARNT, NFKBIA, RPL18, ARF3, NDE1, AFF1, PASK, KAT8, USPL1, CEP350, CDK2AP1, MACF1, MINDY1, TUSC2, ATP2A3, TMPRSS15, CCNT1, NDC80,
HBEGF, C9orf40, CFLAR, ADAM10, DDIT4, RPS6KB2, ARHGEF40, RXRA, ZFP36, PTPRE, TCF3, ACAA2, ATP6V1D, PDE4B, FBXW12, DLGAP4, RHOT1, CD44, LMTK1, ANXA7, TLE3, ATG14, GET1, WSB1, PLAUR

Down-regulated or lower (100):
- ABCC4 (ATP binding cassette subfamily C member 4 (PEL blood group))
- ACVR2A (activin A receptor type 2A)
- ACVR2B (activin A receptor type 2B)
- ARGLU1 (arginine and glutamate rich 1)
- ASB13 (ankyrin repeat and SOCS box containing 13)
- ASPSCR1 (ASPSCR1 tether for SLC2A4, UBX domain containing)
- ATXN2 (ataxin 2)
- B4GALT2 (beta-1,4-galactosyltransferase 2)
- BAP1 (BRCA1 associated deubiquitinase 1)
- CA2 (carbonic anhydrase 2)
- CARHSP1 (calcium regulated heat stable protein 1)
- CASZ1 (castor zinc finger 1)
- CCDC71 (coiled-coil domain containing 71)
- CCDC86 (coiled-coil domain containing 86)
- CCNL2 (cyclin L2)
- CHEK2 (checkpoint kinase 2)
- CHST12 (carbohydrate sulfotransferase 12)
- CNGB3 (cyclic nucleotide gated channel subunit beta 3)
- COA7 (cytochrome c oxidase assembly factor 7)
- COCH (cochlin)
- CSTB (cystatin B)
- DEK (DEK proto-oncogene)
- DNAAF2 (dynein axonemal assembly factor 2)
- EMD (emerin)
- ENOPH1 (enolase-phosphatase 1)
- ENTR1 (endosome associated trafficking regulator 1)
- EOLA2 (endothelium and lymphocyte associated ASCH domain 2)
- ERMP1 (endoplasmic reticulum metallopeptidase 1)
- FADS2 (fatty acid desaturase 2)
- FHOD1 (formin homology 2 domain containing 1)
- GATAD2A (GATA zinc finger domain containing 2A)
- GET3 (guided entry of tail-anchored proteins factor 3, ATPase)
- GLOD4 (glyoxalase domain containing 4)
- GNB2 (G protein subunit beta 2)
- GPRC5D (G protein-coupled receptor class C group 5 member D)
- GRPR (gastrin releasing peptide receptor)
- GTPBP2 (GTP binding protein 2)
- HMGN3 (high mobility group nucleosomal binding domain 3)
- HSPA5 (heat shock protein family A (Hsp70) member 5)
- IFT20 (intraflagellar transport 20)
- INTS9 (integrator complex subunit 9)
- ITM2C (integral membrane protein 2C)
- KIF20B (kinesin family member 20B)
- LAMP5 (lysosome associated membrane protein 5)
- LOC100288007
- LRIG2 (leucine rich repeats and immunoglobulin like domains 2)
- LRP3 (LDL receptor related protein 3)
- MAIP1 (matrix AAA peptidase interacting protein 1)
- MPHOSPH8 (M-phase phosphoprotein 8)
- MPV17 (mitochondrial inner membrane protein MPV17)
- MTG1 (mitochondrial ribosome associated GTPase 1)
- MTPAP (mitochondrial poly(A) polymerase)
- NFS1 (NFS1 cysteine desulfurase)
- NIP7 (nucleolar pre-rRNA processing protein NIP7)
- NOP14 (NOP14 nucleolar protein)
- NUP43 (nucleoporin 43)
- PCNP (PEST proteolytic signal containing nuclear protein)
- PCSK7 (proprotein convertase subtilisin/kexin type 7)
- PCYT2 (phosphate cytidylyltransferase 2, ethanolamine)
- PFAS (phosphoribosylformylglycinamidine synthase)
- PITPNB (phosphatidylinositol transfer protein beta)
- PLGRKT (plasminogen receptor with a C-terminal lysine)
- PLK1 (polo like kinase 1)
- PNPLA6 (patatin like domain 6, lysophospholipase)
- PPRC1 (PPARG related coactivator 1)
- PRDX4 (peroxiredoxin 4)
- PRR13 (proline rich 13)
- PSAT1 (phosphoserine aminotransferase 1)
- PSMB8 (proteasome 20S subunit beta 8)
- RAMP3 (receptor activity modifying protein 3)
- RASSF1 (Ras association domain family member 1)
- RBM28 (RNA binding motif protein 28)
- RCOR1 (REST corepressor 1)
- REEP4 (receptor accessory protein 4)
- RNF11 (ring finger protein 11)
- RPP40 (ribonuclease P/MRP subunit p40)
- SCRIB (scribble planar cell polarity protein)
- SHLD2 (shieldin complex subunit 2)
- SIRT6 (sirtuin 6)
- SLC25A40 (solute carrier family 25 member 40)
- SLC29A2 (solute carrier family 29 member 2)
- SLC39A14 (solute carrier family 39 member 14)
- SLC50A1 (solute carrier family 50 member 1)
- SPAG7 (sperm associated antigen 7)
- STEAP3 (STEAP3 metalloreductase)
- STK39 (serine/threonine kinase 39)
- STUB1 (STIP1 homology and U-box containing protein 1)
- SUV39H1 (SUV39H1 histone lysine methyltransferase)
- TERT (telomerase reverse transcriptase)
- TET3 (tet methylcytosine dioxygenase 3)
- TFAP4 (transcription factor AP-4)
- TP53BP1 (tumor protein p53 binding protein 1)
- TRABD (TraB domain containing)
- TTF2 (transcription termination factor 2)
- UBE3C (ubiquitin protein ligase E3C)
- UBIAD1 (UbiA prenyltransferase domain containing 1)
- USP20 (ubiquitin specific peptidase 20)
- UTP6 (UTP6 small subunit processome component)
- WASF2 (WASP family member 2)
- XYLT1 (xylosyltransferase 1)
